Set: Epz011989
Species: Homo sapiens
Database: Enrichr library LINCS L1000 Chem Pert Consensus Sigs
Set type: genes differentially expressed after treatment with a drug or compound
Resource: https://maayanlab.cloud/sigcom-lincs/#/Download

Up-regulated or higher (247):
ABHD11, ABHD6, ACAT2, ACOX2, ACTA2, ACTG2, ADA2, ADAM22, ADGRG2, AKR1C3, ALDH1A2, ALOX5, ANKRD6, AOC1, APOBEC3G, APOC1, APOD, ARHGAP15, ARHGAP32, ARHGDIB, ARMCX1, ARMCX3, ARMCX6, ASPA, ASRGL1,
ASS1, ATF3, ATP10B, ATP2B2, ATP6V1D, B4GALT6, BGN, BHLHE41, C2CD2, C3, C7, CADPS2, CAMP, CASP10, CCK, CCNB2, CD200, CDC20, CDH6, CDK1, CDKN2C, CEACAM5, CEACAM7, CEMIP, CENPU,
CES1, CFI, CHRDL1, CLDN10, CLEC11A, CLIC5, CNN1, COL6A3, CRIPT, CRISPLD2, CSGALNACT1, CTSH, CX3CR1, CXCL12, CXCR4, DCHS1, DENND2D, DKK1, DOK5, DPEP1, DPYD, EGR2, ELF3, EVI2A, FADS1,
FAIM2, FCGR2A, FEZ1, FPR1, G0S2, GALNT6, GAP43, GIMAP4, GPA33, GPRC5B, GUSB, GYG2, HEPH, HMGB2, HMMR, HOXB7, ICAM2, IDH2, IGF2BP3, IGFBP5, IGLL1, IL2RG, INAVA, IRS2, ITGAM,
ITM2A, KCNJ16, KCNMB1, KCTD12, KIF14, KIF5C, LAPTM5, LAT2, LCN2, LCP2, LDB2, LEF1, LGR5, LIPT1, LPAR6, LRP4, LSM7, LTF, LXN, LY75, LY86, LYN, LYPD1, MAD2L1, MAFB,
MAGEH1, MAPK13, MAPT, MDK, MGLL, MGP, MPP1, MRPL48, MS4A4A, MUC4, MYH11, NDC80, NEFM, NELL2, NID2, NMI, NMU, NPTX2, NPY, NPY1R, NR2F2, NR4A3, NRCAM, NRN1, NUDT11,
NUDT4, NUSAP1, OLFM4, OLFML3, PADI2, PCCB, PCLAF, PCP4, PDLIM3, PIP5K1B, PKIG, PLAAT4, PLAC8, PLBD1, PLCB1, PLCL1, PLIN2, PLLP, PLN, PNMA2, POLE2, POU2AF1, PRKCB, PRPF4, PRUNE2,
PTGDS, PTN, RAB33A, RAMP1, REEP1, RFC4, RGS4, RNASE6, RNF144A, RPIA, RTN1, S100A8, S100A9, SAMSN1, SC5D, SCD, SCD5, SCML1, SCN3A, SCNN1A, SDHD, SELL, SKP2, SLA, SLC2A5,
SLC37A4, SLC7A7, SMAGP, SMC1A, SMYD3, SNAP25, SNRPD1, SNX19, SORBS1, SORL1, SPARC, SRGN, ST3GAL6, STAC, STEAP1, STMN1, STS, SV2C, SYT1, TARP, TBX2, TCEAL2, TCN1, TFF1, TGM2,
THYN1, TIMM9, TMEM176A, TMEM176B, TMEM35A, TMT1A, TNFAIP8, TOP2A, TRIB2, TSPAN7, TSPAN8, TYMS, TYROBP, UBE2C, UCHL1, UXT, VCAN, VSNL1, WT1, ZFPM2, ZNF106, ZW10

Down-regulated or lower (245):
ABCB4, ABR, ACKR3, ACTB, AK1, ANKRD12, ANXA5, APMAP, ARNT2, ATP2B1, ATP6AP1, BMP2, BRD2, BRD4, BSG, BTG3, CALML3, CALML5, CAPZB, CCDC86, CCNL2, CD1E, CD40, CD44, CD59,
CD72, CD9, CDKN1A, CELSR1, CEMIP2, CHD8, CHPT1, CITED2, CLU, COL4A5, COPA, CPA3, CPB1, CPS1, CRIP2, CRLF1, CSNK1A1, CTNNA1, CXADR, CXCL14, CXCL5, CXCL6, DCBLD2, DDOST, DDX3Y,
DIO1, DIO2, DNAJA3, DRAM1, DSC1, DSC2, DSC3, DSE, DSG1, DSG3, DSP, DSTN, DVL1, DYNC1LI2, E2F2, EIF1AY, ELF5, ENO1, EPAS1, EPHX1, EPHX3, EXT1, FGFR3, FLG, FLNA,
GABRP, GADD45G, GASK1B, GDI1, GNB1, GNG11, GPI, GRIA2, GSN, GSTT1, GTF2I, HEY1, HMOX1, HSPA5, ID1, IDS, IFI27, IGFBP3, IL1R1, IL32, IL6ST, INPP5A, IRX5, IST1, JUP,
KANK1, KDM5D, KIF16B, KLF13, KLF4, KLF6, KLF9, KLHL21, KRT13, KRT14, KRT15, KRT16, KRT17, KRT18, KRT23, KRT5, KRT6A, KRT6B, KRT7, KRT8, KRT81, LAPTM4B, LOXL2, LRIG1, LY6D,
LYPD3, LYST, MAD1L1, MAGEA4, MAP7, MAPK1, MAPK6, MCL1, MKNK1, MTCL1, MVP, MX1, MXI1, MYC, MYH9, NBPF10, NFATC3, NFKBIA, NOTCH2, NSFL1C, NSMF, NTRK2, NUCLEOLIN, OBSL1, ODC1,
P2RY14, PAPSS1, PAWR, PBXIP1, PDIA3, PDK4, PERP, PFKL, PGC, PHACTR2, PKD1, PKP1, PLS3, PMEL, PMM2, PON2, PPIB, PPL, PPP2R5E, PRAME, PRDX1, PRKCZ, PSAP, PSD4, PTMS,
RAB1B, RAB38, REEP5, RFTN1, RPN2, RRBP1, S100A10, S100A2, SCGB1A1, SDC2, SDC4, SDF4, SERPINB5, SERPINB7, SERPINE2, SESN1, SFN, SH3BP4, SIK1, SLAMF1, SLC16A6, SLC39A14, SLC7A5, SNRPB, SOX9,
SPAG9, SPEN, SPIB, SPRR1A, SPRR1B, SPRR2B, SRSF1, STEAP4, STIP1, SYBU, TAGLN2, TBX3, TCF4, TCL1A, TFAP2C, TFPI2, TGFBI, TGFBR2, THAP11, THBD, TM4SF1, TMEM259, TMEM45A, TNFAIP1, TNFRSF21,
TOB1, TOM1L1, TOX3, TPD52, TRPS1, TSPAN4, TXNDC9, TXNIP, TYMP, TYRP1, UBAP2L, UNC13B, USP7, WIPI1, WNT4, XPNPEP1, YBX3, ZCCHC2, ZFAND5, ZNF148
